# BNC1 KD MOUSE GSE4029 CREEDSID GENE 97

Organism: Mus musculus
Source: Enrichr library TF Perturbations Followed by Expression
Set type: genes differentially expressed after knockdown, knockout, mutation or overexpression of the named gene
Resource: http://www.ncbi.nlm.nih.gov/geo/

Up-regulated or higher (283):
Pttg1, Creld2, Gpd2, Proc, Hmgn5, Vkorc1, Elovl5, Galnt6, Cnst, Mrps31, Mt4, Gas2l3, Ak2, Chchd6, Ptges3, Elovl1, Htra1, Pigq, Pcna, Angel2, Uqcrb, Rhobtb3, Gsdmc, Tktl1, Ndrg4,
Uba3, Sod1, Rassf5, Golph3, Lamb1, Txndc9, Lsm14b, Rpl10, Shcbp1, Lurap1l, Insm1, Gjb2, Tcl1, Avpi1, Elof1, Sbk1, Kdm2b, Prxl2a, Arf3, Tnk2, Arl6ip1, Pdhx, Cdc42ep3, Cnot7, Kpna7,
Psmb7, Osbpl2, Atp6v1c1, Lratd2, Slc15a4, Hmgcs1, Polr1h, Bdh1, Arhgap11a, Dpy30, Setd4, Eef1a1, Polr2d, Rell1, Lmo7, Insig1, Scpep1, Lrwd1, Fam117a, Socs7, Prdm2, Upp1, Rps20, Atp6v1g1, Cxcr3,
Tkt, Ahcy, Cnppd1, Calm2, Zp1, Myh2, Flcn, Idh3g, Phb2, Abhd16a, Sap30, Blcap, Dnajc9, Gtf2b, Rplp0, Pdcl3, Dnajb6, Ddit4, Clic4, Armc10, Acot9, Rnf6, Zkscan17, Krt79, Dppa2,
Gstm5, Saraf, Chsy1, Cpa1, Pla2g4f, Chst7, Pld2, Kpna2, Grina, Vps4a, Nsmce3, Sptssa, Cdh1, Sucla2, Cdkn1b, Elf3, Ptpre, Tdp2, Zcchc10, Tmem14c, Unc50, Cdc6, Ywhaq, Dynlt5, Eef1b2,
Rpl13a, Dnaja1, Mreg, Dazl, Nae1, U2af1l4, Ccdc47, Ubap2, Kbtbd8, Slco4a1, Map1lc3a, Serpine2, Noct, Pnma5, Atp5pd, Rps28, Pltp, Cs, Gli2, Lrrc40, Mff, Syngr2, Hint1, Eef2k, Odc1,
Smco4, Mkrn2os, Ndufa2, Kctd3, Dad1, Tmem164, Brix1, Hsdl1, Aurkc, Pnp, Rapgef2, Psenen, Fam151a, Calm1, Fnbp1l, Cdr2, Tmbim1, Atp5mc3, Nhej1, Rgs2, Cdc50b, Cstb, Hnrnpk, Crabp2, Eif1b,
Bmp15, Osbpl11, Psmb4, Rpl39, Med20, Gprc5a, Cd177, Msantd4, Cd7, Echdc3, Dynlt3, Astl, Grn, Lbr, Tm2d3, Gyg1, Ifrd1, Ccno, Cldn9, MARC2, Dusp1, Klf17, Depdc7, Dpysl3, Arg2,
Ccnb1ip1, Rnf181, Nup188, Gpd1l, Ehf, Smagp, Rps29, Lgmn, Cks1b, Slbp, Tfap2c, Bnip3, Kit, Rps4x, Cenpt, Aldoa, Sar1b, Map1lc3b, Usp4, Smim14, Ctnnal1, Zfyve21, Csrnp2, Tnfrsf19, Tmem70,
Slc45a3, Ccdc69, Cdca5, Laptm4b, Polr3a, Tvp23b, Otud1, Zfand5, Aldh1a2, Ctnna1, Tuba1a, Rchy1, Mos, Ankrd13a, Nup88, Mindy1, Rpl7a, Dusp14, Phlda2, Ndufa8, Rragc, Txnip, Psmb3, Mat2b, Rab11a,
Fabp5, Npc2, Arfip1, Cnbp, Ube2u, Cul5, Jag1, Trim61, Pptc7, Acot13, Spry4, Rpl34, Prom1, Mesp2, Siral2, Cd72, Prr13, Eif1, Ighg1, Nfyc, Mphosph6, Ada, Lgals3, Esco1, E2f2,
Ppa1, Emg1, Cyb561a3, Mpzl1, Sipa1l2, Ice1, Nrbf2, Dbt

Down-regulated or lower (222):
Tbx4 Cenps Snx17 Baiap2l1 Tacc3 Oosp2 Cdk20 Btg4 Bpgm Cfl1 Lmo1 Rpl4 Rdx Tubb2a Tiam1 Pabpn1l Igf2bp2 Cdca8 Rpl35 Ampd3 Taf1a Iars1 Naalad2 Aven Clcc1
Sgf29 Fbxo5 Fcf1 Rpl23 Romo1 Rps21 Alkbh5 Pfdn1 Hivep1 Tuba1c Tex26 Cpsf4l Tjp1 Pabpn1 Psmc3 Pkd2l2 Tle6 Gnl2 Slc39a10 Rrm2b Syce2 Vti1b Uqcrc2 Cenpq Afap1l2
Rpl21 Lhx8 Eif3f Rpl39l Cmas Ubc Haus3 Eif3g Ybx3 Nol10 Ssb Tent5c Ninj2 Tmsb10 Plat Dnajc7 Tgds Mtmr14 Zup1 Trim71 Sec61g Rpl38 Gtsf1 Ran Nfkbiz
Fmnl3 Hax1 Arpc3 Eef1d Cops4 Pacrgl Dazap2 Rpl28 Surf4 Polrmt Ldhb Rps8 Casp8ap2 Cntd1 Ints9 Tor1a Ppia Sfr1 Usp7 Rpl36al Ezh2 Tuba1b Snap47 Gkap1 Smc4
Nup35 Atf4 Gsta4 Ppib Pam16 Cdh2 Ect2 Hspa8 Prkd1 H2bc4 Etfa Rpl23a Map3k6 Ooep Tfap2e Clk1 Umodl1 Rpl26 Polr2k Esrp1 Sem1 Tpra1 Ywhae Rps11 TRIM75P
Eif2s2 Ahsa1 Plrg1 Eif4e3 Rps17 Pdcd2l Evi5 Uchl1 Matr3 Pofut2 Ehbp1 Vil1 Utp4 Pik3r4 Tiparp Atrx Rps13 Melk Dppa3 Crbn Prr14 H1f8 Gpr180 Mrps33 Eed
Bud31 Stx5a Ms4a1 Zc3h6 Sf3b1 Cct2 Prpsap1 Sumo2 Tma7 Rps5 Atp5po Mrps22 Thap11 Klhl9 Rpa1 Padi6 Dph6 Hmces Mettl3 Cnpy4 Aldh9a1 Cct5 Nkiras1 Kbtbd7 Smug1
Arl1 Prc1 Fip1l1 Rpl10a Ndc80 Cox6a1 Psmb6 Sh3bp2 Tpi1 Tuba4a Hsp90b1 Kcmf1 Nlrp5 Ncapg Pak1ip1 Ctbp2 Cnih1 Ube2d3 Mrpl9 Kat14 Bms1 Krr1 Styk1 Mad2l1 Birc5
Hsph1 Usp39 Srgn Degs1 Fdft1 Vma22 Nelfa Ofd1 Bnc1 Rhpn2 Tex30 Tubb2b Nlrp14 Rpl6 Ctnnbl1 Mettl9 Asf1a Mrpl39 Acat1 Fbxo8 Mcub Mfsd2a

Study: GSE4029
